Gene set: BRD-K08109215_I-BET_HT29_24_h_3.33_um
Species: Homo sapiens
Database: Harmonizome dataset LINCS L1000 CMAP Signatures of Differentially Expressed Genes for Small Molecules
Set type: small molecule perturbation
Association: gene-small molecule associations by differential expression of gene following small molecule perturbation
Measurement: gene expression by L1000 assay

Increased expression (59):
- 1060P11.3
- ACBD3 (acyl-CoA binding domain containing 3)
- ADCY9 (adenylate cyclase 9)
- AGR2 (anterior gradient 2, protein disulphide isomerase family member)
- ALDH2 (aldehyde dehydrogenase 2 family member)
- BASP1 (brain abundant membrane attached signal protein 1)
- BCL11A (BCL11 transcription factor A)
- BLNK (B cell linker)
- CAP1 (cyclase associated actin cytoskeleton regulatory protein 1)
- CAPG (capping actin protein, gelsolin like)
- CCDC92 (coiled-coil domain containing 92)
- CCN2 (cellular communication network factor 2)
- CD24 (CD24 molecule)
- CD36 (CD36 molecule (CD36 blood group))
- CDKN1A (cyclin dependent kinase inhibitor 1A)
- CIRBP (cold inducible RNA binding protein)
- COX7A1 (cytochrome c oxidase subunit 7A1)
- CPM (carboxypeptidase M)
- CRIP1 (cysteine rich protein 1)
- DAB2 (DAB adaptor protein 2)
- DDX3Y (DEAD-box helicase 3 Y-linked)
- EIF1AY (eukaryotic translation initiation factor 1A Y-linked)
- EPHX1 (epoxide hydrolase 1)
- EZR (ezrin)
- FUCA1 (alpha-L-fucosidase 1)
- GRN (granulin precursor)
- GSN (gelsolin)
- GSTP1 (glutathione S-transferase pi 1)
- H1-2 (H1.2 linker histone, cluster member)
- H2AC6 (H2A clustered histone 6)
- H2BC12 (H2B clustered histone 12)
- H2BC12L (H2B clustered histone 12 like)
- H3C10 (H3 clustered histone 10)
- HLA-DQA1 (major histocompatibility complex, class II, DQ alpha 1)
- HSPA1A (heat shock protein family A (Hsp70) member 1A)
- IFI6 (interferon alpha inducible protein 6)
- IKZF1 (IKAROS family zinc finger 1)
- JAG1 (jagged canonical Notch ligand 1)
- KDM5D (lysine demethylase 5D)
- P4HA2 (prolyl 4-hydroxylase subunit alpha 2)
- PALLD (palladin, cytoskeletal associated protein)
- PLAU (plasminogen activator, urokinase)
- PNKP (polynucleotide kinase 3'-phosphatase)
- PTGDS (prostaglandin D2 synthase)
- QPCT (glutaminyl-peptide cyclotransferase)
- RASSF2 (Ras association domain family member 2)
- RECK (reversion inducing cysteine rich protein with kazal motifs)
- RPL39L (ribosomal protein L39 like)
- RPS4Y1 (ribosomal protein S4 Y-linked 1)
- RPS6KA1 (ribosomal protein S6 kinase A1)
- RTL8C (retrotransposon Gag like 8C)
- RUNX3 (RUNX family transcription factor 3)
- SCPEP1 (serine carboxypeptidase 1)
- SERPINB9 (serpin family B member 9)
- SNX11 (sorting nexin 11)
- SNX2 (sorting nexin 2)
- SQSTM1 (sequestosome 1)
- STXBP1 (syntaxin binding protein 1)
- TRIM22 (tripartite motif containing 22)

Decreased expression (62):
- LRIG1 (leucine rich repeats and immunoglobulin like domains 1)
- DUSP2 (dual specificity phosphatase 2)
- POLE2 (DNA polymerase epsilon 2, accessory subunit)
- PIP (prolactin induced protein)
- PYCR1 (pyrroline-5-carboxylate reductase 1)
- SCG5 (secretogranin V)
- NEFM (neurofilament medium chain)
- ZW10 (zw10 kinetochore protein)
- DPH2 (diphthamide biosynthesis 2)
- TIMM9 (translocase of inner mitochondrial membrane 9)
- SPRY1 (sprouty RTK signaling antagonist 1)
- C3 (complement C3)
- SNAP25 (synaptosome associated protein 25)
- SLC7A5 (solute carrier family 7 member 5)
- IFRD2 (interferon related developmental regulator 2)
- NELL2 (neural EGFL like 2)
- NR4A2 (nuclear receptor subfamily 4 group A member 2)
- S100P (S100 calcium binding protein P)
- GAS2 (growth arrest specific 2)
- TRIM14 (tripartite motif containing 14)
- ARHGDIA (Rho GDP dissociation inhibitor alpha)
- SORD (sorbitol dehydrogenase)
- MEIS1 (Meis homeobox 1)
- FPGS (folylpolyglutamate synthase)
- TNFAIP6 (TNF alpha induced protein 6)
- IGF1 (insulin like growth factor 1)
- SPRY2 (sprouty RTK signaling antagonist 2)
- COASY (Coenzyme A synthase)
- CDH2 (cadherin 2)
- BCAT1 (branched chain amino acid transaminase 1)
- LPAR6 (lysophosphatidic acid receptor 6)
- GRWD1 (glutamate rich WD repeat containing 1)
- STEAP1 (STEAP family member 1)
- PDLIM1 (PDZ and LIM domain 1)
- IPO5 (importin 5)
- LYPD1 (LY6/PLAUR domain containing 1)
- CCDC86 (coiled-coil domain containing 86)
- NOP56 (NOP56 ribonucleoprotein)
- RPIA (ribose 5-phosphate isomerase A)
- PXMP2 (peroxisomal membrane protein 2)
- EPN2 (epsin 2)
- CRYZ (crystallin zeta)
- AREG (amphiregulin)
- C2CD5 (C2 calcium dependent domain containing 5)
- MYC (MYC proto-oncogene, bHLH transcription factor)
- NR1H2 (nuclear receptor subfamily 1 group H member 2)
- GTF3A (general transcription factor IIIA)
- FABP5 (fatty acid binding protein 5)
- PRELID3B (PRELI domain containing 3B)
- MAPK13 (mitogen-activated protein kinase 13)
- NDP (norrin cystine knot growth factor NDP)
- DKK1 (dickkopf Wnt signaling pathway inhibitor 1)
- XIST (X inactive specific transcript)
- SRP72 (signal recognition particle 72)
- SRM (spermidine synthase)
- AGPAT5 (1-acylglycerol-3-phosphate O-acyltransferase 5)
- PAICS (phosphoribosylaminoimidazole carboxylase and phosphoribosylaminoimidazolesuccinocarboxamide synthase)
- EREG (epiregulin)
- ZIC1 (Zic family zinc finger 1)
- TM4SF1 (transmembrane 4 L six family member 1)
- DKC1 (dyskerin pseudouridine synthase 1)
- IARS1 (isoleucyl-tRNA synthetase 1)
